Organism: Homo sapiens
Source: Enrichr library LINCS L1000 Chem Pert
Set type: genes differentially expressed after treatment with a drug or compound
Resource: https://clue.io/

Up-regulated or higher (96):
- ABCG1 (ATP binding cassette subfamily G member 1)
- ACAA1 (acetyl-CoA acyltransferase 1)
- ACKR3 (atypical chemokine receptor 3)
- ACTN1 (actinin alpha 1)
- ALDOC (aldolase, fructose-bisphosphate C)
- ARHGAP29 (Rho GTPase activating protein 29)
- ASCL1 (achaete-scute family bHLH transcription factor 1)
- BAMBI (BMP and activin membrane bound inhibitor)
- BMP2 (bone morphogenetic protein 2)
- BNIP3L (BCL2 interacting protein 3 like)
- CD81 (CD81 molecule)
- CDC42 (cell division cycle 42)
- CDKN1C (cyclin dependent kinase inhibitor 1C)
- CETN2 (centrin 2)
- CGRRF1 (cell growth regulator with ring finger domain 1)
- CHI3L2 (chitinase 3 like 2)
- CHST15 (carbohydrate sulfotransferase 15)
- CMTM6 (CKLF like MARVEL transmembrane domain containing 6)
- COTL1 (coactosin like F-actin binding protein 1)
- CPD (carboxypeptidase D)
- CTSD (cathepsin D)
- CX3CR1 (C-X3-C motif chemokine receptor 1)
- DSE (dermatan sulfate epimerase)
- ELOVL5 (ELOVL fatty acid elongase 5)
- ERBB4 (erb-b2 receptor tyrosine kinase 4)
- F13A1 (coagulation factor XIII A chain)
- FAM107A (family with sequence similarity 107 member A)
- FOXG1 (forkhead box G1)
- FOXO4 (forkhead box O4)
- FUCA1 (alpha-L-fucosidase 1)
- GNAI2 (G protein subunit alpha i2)
- H2BC5 (H2B clustered histone 5)
- HERC6 (HECT and RLD domain containing E3 ubiquitin protein ligase family member 6)
- HMG20B (high mobility group 20B)
- ICAM1 (intercellular adhesion molecule 1)
- ID1 (inhibitor of DNA binding 1)
- ID2 (inhibitor of DNA binding 2)
- IDH1 (isocitrate dehydrogenase (NADP(+)) 1)
- IFI44 (interferon induced protein 44)
- IFI44L (interferon induced protein 44 like)
- IFI6 (interferon alpha inducible protein 6)
- IFIT1 (interferon induced protein with tetratricopeptide repeats 1)
- IGF1R (insulin like growth factor 1 receptor)
- IRF9 (interferon regulatory factor 9)
- IRS1 (insulin receptor substrate 1)
- ISG15 (ISG15 ubiquitin like modifier)
- LAPTM5 (lysosomal protein transmembrane 5)
- LGMN (legumain)
- LRP10 (LDL receptor related protein 10)
- LRRC17 (leucine rich repeat containing 17)
- MAPT (microtubule associated protein tau)
- MLF1 (myeloid leukemia factor 1)
- MMP7 (matrix metallopeptidase 7)
- MSX1 (msh homeobox 1)
- MX1 (MX dynamin like GTPase 1)
- MX2 (MX dynamin like GTPase 2)
- MXI1 (MAX interactor 1, dimerization protein)
- NEAT1 (nuclear paraspeckle assembly transcript 1)
- NHERF1 (NHERF family PDZ scaffold protein 1)
- NR4A2 (nuclear receptor subfamily 4 group A member 2)
- PALLD (palladin, cytoskeletal associated protein)
- PDLIM1 (PDZ and LIM domain 1)
- PLA2G15 (phospholipase A2 group XV)
- PLAAT4 (phospholipase A and acyltransferase 4)
- PRKAR2B (protein kinase cAMP-dependent type II regulatory subunit beta)
- PTPRE (protein tyrosine phosphatase receptor type E)
- QPCT (glutaminyl-peptide cyclotransferase)
- RAB29 (RAB29, member RAS oncogene family)
- RAB31 (RAB31, member RAS oncogene family)
- RARRES1 (retinoic acid receptor responder 1)
- RIGI (RNA sensor RIG-I)
- RPS11 (ribosomal protein S11)
- RPS6KA1 (ribosomal protein S6 kinase A1)
- SCNN1A (sodium channel epithelial 1 subunit alpha)
- SCPEP1 (serine carboxypeptidase 1)
- SGCE (sarcoglycan epsilon)
- SIX1 (SIX homeobox 1)
- SLC2A3 (solute carrier family 2 member 3)
- SMARCA1 (SNF2 related chromatin remodeling ATPase 1)
- SNN (stannin)
- SOX9 (SRY-box transcription factor 9)
- SPINT2 (serine peptidase inhibitor, Kunitz type 2)
- SPON1 (spondin 1)
- STX7 (syntaxin 7)
- SULT1A1 (sulfotransferase family 1A member 1)
- TACSTD2 (tumor associated calcium signal transducer 2)
- TBPL1 (TATA-box binding protein like 1)
- TMCO1 (transmembrane and coiled-coil domains 1)
- TMPRSS3 (transmembrane serine protease 3)
- TNFSF10 (TNF superfamily member 10)
- TUBB2B (tubulin beta 2B class IIb)
- TUSC3 (tumor suppressor candidate 3)
- UCP2 (uncoupling protein 2)
- VAMP8 (vesicle associated membrane protein 8)
- WFDC2 (WAP four-disulfide core domain 2)
- ZNF160 (zinc finger protein 160)

Down-regulated or lower (56):
- KANK1 (KN motif and ankyrin repeat domains 1)
- ECPAS (Ecm29 proteasome adaptor and scaffold)
- AKT1 (AKT serine/threonine kinase 1)
- HMGCS1 (3-hydroxy-3-methylglutaryl-CoA synthase 1)
- SLC5A6 (solute carrier family 5 member 6)
- IPO13 (importin 13)
- CENPU (centromere protein U)
- NR1H2 (nuclear receptor subfamily 1 group H member 2)
- CDK1 (cyclin dependent kinase 1)
- CDC25A (cell division cycle 25A)
- ACAT1 (acetyl-CoA acetyltransferase 1)
- LDLR (low density lipoprotein receptor)
- FABP5 (fatty acid binding protein 5)
- TPSAB1 (tryptase alpha/beta 1)
- CCNA2 (cyclin A2)
- UBE2C (ubiquitin conjugating enzyme E2 C)
- DKK1 (dickkopf Wnt signaling pathway inhibitor 1)
- SEPHS1 (selenophosphate synthetase 1)
- CHST2 (carbohydrate sulfotransferase 2)
- TSPAN6 (tetraspanin 6)
- ENPP2 (ectonucleotide pyrophosphatase/phosphodiesterase 2)
- LMO3 (LIM domain only 3)
- ESD (esterase D)
- DCK (deoxycytidine kinase)
- ATP10B (ATPase phospholipid transporting 10B (putative))
- GPNMB (glycoprotein nmb)
- MAOA (monoamine oxidase A)
- UGT2B17 (UDP glucuronosyltransferase family 2 member B17)
- SLC25A15 (solute carrier family 25 member 15)
- LGALS3BP (galectin 3 binding protein)
- SLC27A2 (solute carrier family 27 member 2)
- PXMP2 (peroxisomal membrane protein 2)
- PKP1 (plakophilin 1)
- TPSB2 (tryptase beta 2)
- POLE2 (DNA polymerase epsilon 2, accessory subunit)
- AHNAK2 (AHNAK nucleoprotein 2)
- MCM7 (minichromosome maintenance complex component 7)
- ATF5 (activating transcription factor 5)
- PLK1 (polo like kinase 1)
- SPRY2 (sprouty RTK signaling antagonist 2)
- TLCD3A (TLC domain containing 3A)
- SERPINA1 (serpin family A member 1)
- RUFY3 (RUN and FYVE domain containing 3)
- SUV39H1 (SUV39H1 histone lysine methyltransferase)
- EFEMP1 (EGF-like fibulin extracellular matrix protein 1)
- UBE2G1 (ubiquitin conjugating enzyme E2 G1)
- CCNB2 (cyclin B2)
- CA12 (carbonic anhydrase 12)
- RIOX2 (ribosomal oxygenase 2)
- ANPEP (alanyl aminopeptidase, membrane)
- GINS2 (GINS complex subunit 2)
- TGFBI (transforming growth factor beta induced)
- PELI1 (pellino E3 ubiquitin protein ligase 1)
- TP53 (tumor protein p53)
- ME2 (malic enzyme 2)
- VCAN (versican)

Gene set: LJP008 HEPG2 24H-belinostat-0.37
